Organism: Homo sapiens
Source: Enrichr library LINCS L1000 Chem Pert
Set type: genes differentially expressed after treatment with a drug or compound
Resource: https://clue.io/

Up-regulated or higher (12):
ARHGAP19, ARHGAP22, BATF, BMP7, CA12, CA5BP1, CCR9, CDKN2A, DBP, DSG2, GHR, NAXD

Down-regulated or lower (9):
GATA3, RPIA, PHC1, FEZ2, NRIP3, NMT1, HESX1, DCAF11, TSPAN4

Gene set: CPC015 MCF7 24H-rosuvastatin calcium-10.0
